# Delamanid_COLO 205

Organism: Homo sapiens
Source: Harmonizome dataset Tahoe Therapeutics Tahoe 100M Perturbation Atlas
Set type: drug perturbation
Association: gene-drug perturbation associations by differential expression of gene following drug perturbation
Measurement: gene expression by RNA-seq

Delamanid perturbation in COLO 205 cell line (Tahoe Therapeutics)

Increased expression (100):
HSP90B1 MBNL2 P4HA1 GFPT1 B4GALT5 ELF3 TXNIP B2M UBR2 SPTBN1 RNF149 NDRG1 CALR TSC22D1 FTH1 ATP2C2 DSCAM RHOBTB3 SREBF2 SRRM2 PTBP3 COPA TOP2A ZKSCAN1 P4HB
ACBD3 PDIA3 MYH9 PCK1 ZMYND8 IFNGR1 STK24 GOLGA2 BHLHE40 TMPRSS4 BCLAF1 HELZ DHRS3 EIF1 RNF43 FNIP1 PTEN HLA-B CANX ZMYM2 UBC WDR45B NPEPPS VEGFA EHF
TMEM51 ARGLU1 PARP4 AKAP9 KMT2E SEC24D CPEB4 TTC3 SCNN1A PPP1CB OGA SUCO NRIP1 EEF2 PACSIN2 CREB3L2 RAB6A MLPH DNM2 FNDC3A SAMD4A COPG1 SFTPA2 COG6 USP3
TMED2 MKI67 ABHD2 NEDD9 PDIA4 GOLGA4 KLHL24 OARD1 ZNF148 LRCH1 GOLGB1 PHF3 PJA2 FHIP1A RAB1A IL20RA CLTC MGAT5 TPR SCD MACC1 MON2 NCOR2 SEC31A BAZ2A

Decreased expression (100):
- INTS6 (integrator complex subunit 6)
- GMDS (GDP-mannose 4,6-dehydratase)
- EPSTI1 (epithelial stromal interaction 1)
- CYP3A5 (cytochrome P450 family 3 subfamily A member 5)
- STAT1 (signal transducer and activator of transcription 1)
- RNF213 (ring finger protein 213)
- SP100 (SP100 nuclear body protein)
- RIGI (RNA sensor RIG-I)
- DNAJC15 (DnaJ heat shock protein family (Hsp40) member C15)
- STS (steroid sulfatase)
- HCN1 (hyperpolarization activated cyclic nucleotide gated potassium channel 1)
- PLSCR2 (phospholipid scramblase 2)
- PARP14 (poly(ADP-ribose) polymerase family member 14)
- NPSR1 (neuropeptide S receptor 1)
- ANXA2 (annexin A2)
- ZSWIM6 (zinc finger SWIM-type containing 6)
- ARHGAP26 (Rho GTPase activating protein 26)
- MX2 (MX dynamin like GTPase 2)
- MX1 (MX dynamin like GTPase 1)
- VCL (vinculin)
- XAF1 (XIAP associated factor 1)
- GCLC (glutamate-cysteine ligase catalytic subunit)
- CHST11 (carbohydrate sulfotransferase 11)
- RSAD2 (radical S-adenosyl methionine domain containing 2)
- DDX60L (DExD/H-box 60 like)
- TSHZ2 (teashirt zinc finger homeobox 2)
- PLSCR1 (phospholipid scramblase 1)
- DDX60 (DExD/H-box helicase 60)
- IFIT3 (interferon induced protein with tetratricopeptide repeats 3)
- CATSPERB (catsper channel auxiliary subunit beta)
- LMO7 (LIM domain 7)
- TRIO (trio Rho guanine nucleotide exchange factor)
- EXT1 (exostosin glycosyltransferase 1)
- SQSTM1 (sequestosome 1)
- EFNB2 (ephrin B2)
- MAML2 (mastermind like transcriptional coactivator 2)
- AREG (amphiregulin)
- LYZ (lysozyme)
- SYNE2 (spectrin repeat containing nuclear envelope protein 2)
- OAS2 (2'-5'-oligoadenylate synthetase 2)
- RABGAP1L (RAB GTPase activating protein 1 like)
- TPT1 (tumor protein, translationally-controlled 1)
- PERP (p53 apoptosis effector related to PMP22)
- PRKCA (protein kinase C alpha)
- LAMA4 (laminin subunit alpha 4)
- CTNNA1 (catenin alpha 1)
- ANKRD10 (ankyrin repeat domain 10)
- FNDC3B (fibronectin type III domain containing 3B)
- LCN2 (lipocalin 2)
- RAB7A (RAB7A, member RAS oncogene family)
- NFAT5 (nuclear factor of activated T cells 5)
- EGR1 (early growth response 1)
- NABP1 (nucleic acid binding protein 1)
- POF1B (POF1B actin binding protein)
- C6orf132 (chromosome 6 open reading frame 132)
- ASPH (aspartate beta-hydroxylase)
- LPP (LIM domain containing preferred translocation partner in lipoma)
- ARHGEF38 (Rho guanine nucleotide exchange factor 38)
- NAALADL2 (N-acetylated alpha-linked acidic dipeptidase like 2)
- TM4SF19 (transmembrane 4 L six family member 19)
- IFIT2 (interferon induced protein with tetratricopeptide repeats 2)
- SAMD9 (sterile alpha motif domain containing 9)
- AGAP1 (ArfGAP with GTPase domain, ankyrin repeat and PH domain 1)
- RAD51B (RAD51 paralog B)
- NCOA7 (nuclear receptor coactivator 7)
- FHIT (fragile histidine triad diadenosine triphosphatase)
- FBXO39 (F-box protein 39)
- ACTG1 (actin gamma 1)
- EIF2AK2 (eukaryotic translation initiation factor 2 alpha kinase 2)
- TM4SF1 (transmembrane 4 L six family member 1)
- CEMIP (cell migration inducing hyaluronidase 1)
- ATP11A (ATPase phospholipid transporting 11A)
- TJP1 (tight junction protein 1)
- PMP22 (peripheral myelin protein 22)
- MSI2 (musashi RNA binding protein 2)
- IFI6 (interferon alpha inducible protein 6)
- HSP90AA1 (heat shock protein 90 alpha family class A member 1)
- CUX1 (cut like homeobox 1)
- EPHB2 (EPH receptor B2)
- CSTPP1 (centriolar satellite-associated tubulin polyglutamylase complex regulator 1)
- UBAP2 (ubiquitin associated protein 2)
- VMP1 (vacuole membrane protein 1)
- IFIH1 (interferon induced with helicase C domain 1)
- IMMP2L (inner mitochondrial membrane peptidase subunit 2)
- SPIDR (scaffold protein involved in DNA repair)
- ZBTB20 (zinc finger and BTB domain containing 20)
- PLA2G2A (phospholipase A2 group IIA)
- SSH2 (slingshot protein phosphatase 2)
- HNRNPA2B1 (heterogeneous nuclear ribonucleoprotein A2/B1)
- INPP4B (inositol polyphosphate-4-phosphatase type II B)
- PARD3 (par-3 family cell polarity regulator)
- ARIH1 (ariadne RBR E3 ubiquitin protein ligase 1)
- NCEH1 (neutral cholesterol ester hydrolase 1)
- SAMD12 (sterile alpha motif domain containing 12)
- IGF1R (insulin like growth factor 1 receptor)
- GULP1 (GULP PTB domain containing engulfment adaptor 1)
- ERN1 (endoplasmic reticulum to nucleus signaling 1)
- ETV6 (ETS variant transcription factor 6)
- ALCAM (activated leukocyte cell adhesion molecule)
- EPB41L1 (erythrocyte membrane protein band 4.1 like 1)
